Organism: Homo sapiens
Source: Harmonizome dataset LINCS L1000 CMAP Chemical Perturbation Consensus Signatures
Set type: small molecule perturbation
Association: gene-small molecule associations by differential expression of gene following small molecule perturbation
Measurement: gene expression by L1000 assay

Increased expression (313):
NFATC4, HSD17B11, CKMT2, TTC23, HIGD1B, CRYGB, CACNA1H, PRKCH, TMPRSS6, TARBP1, XIC, ELN, AMHR2, LMNA, ZNF556, GIPR, PCDHGA10, RHAG, TNNT1, ANO2, CTF1, OR3A3, IL12RB1, ANGEL1, HDAC3,
DNAJA3, HSPA8, MYOZ3, HERC6, NOVA2, SLC24A2, DNAJC12, APLNR, GREB1L, GRIN2A, PCDH17, ANKRD6, NYNRIN, SPX, CHRM4, EMILIN1, CACNG2, TSC22D1, CD93, YIF1B, BRWD1, NXPH3, ZNF75D, PRRX2, BRME1,
SLC37A4, CCDC9, LRTM1, DDX46, HMG20B, CDKN1B, DHRS2, OR1G1, CD33, VWF, ERAP1, PLXDC1, GLYR1, AKAP7, GJA4, GMPR, ATP2B2, CASP10, IFI44, NID1, COQ8A, MVB12B, SEC24A, SPRY1, HHLA1,
MX2, HBD, CCDC28B, DMXL2, TPSAB1, PRIM1, EXOC6B, CX3CR1, MMRN2, SLC2A4, IL1RAPL2, C3orf36, LMTK1, CACNA1I, NXT2, PAX7, GPR31, RPS17, FGA, KIR2DS4, RNASE2, BTBD3, ASIC4, APOBEC3B, SSTR4,
RNASE3, HSPB7, APOLD1, SEMA7A, U2AF2, PART1, NTSR2, ZFPM2, RASA4, IQSEC3, PI4KB, SLC4A3, MATK, NR5A1, GADD45B, CD300C, OPRD1, TENM1, TRPV5, ZW10, ICAM4, RRH, NR3C1, CPVL, TACR1,
RASL12, SCAMP5, URI1, PCDH12, DZIP3, TRPC4AP, TARP, LMO2, REST, DLD, ABCG1, INO80D, SEC61G, MC3R, MYDGF, SOWAHC, RYR1, THBS4, HSF4, DUSP13B, ADGRF5, INS, RASIP1, OLIG2, SRCAP,
TNFSF9, PITX3, THOC1, PLEKHA8P1, F8, NOD1, HTR6, TSPYL1, RTF1, ACTN2, RPAP3, KDM3A, SPINK2, PRKD3, AGAP2, AVP, HRC, GSTCD, CTSG, PPARG, FGFR4, METTL13, SLN, ASCL3, SKIC3,
TNFAIP3, SCN1B, SLC25A30, ZNF106, C2orf68, HDC, TWF1, TSPAN12, NTRK3, HDAC1, CASQ1, COPZ1, KLHDC8A, COL5A2, NR1H4, ACR, EHD4, RHCE, ACTC1, PCNP, LGALS14, FRAT1, SNCG, POLG2, EIF4A2,
DOCK4, MFAP2, DPF3, MAMLD1, MPI, UBE2D4, FAM90A1, MYOZ2, RITA1, CYTL1, STK38L, DDX23, OTOF, PLA2G2E, FMR1, CMAS, PCDHGA1, DGCR11, RPS27A, MLXIPL, HERC1, UNC93B1, ARID3B, PRDM1, KRTAP5-9,
MISP, PRSS1, PLEKHA4, PPP1R13B, LHX6, FSCN1, STK3, FASTKD3, IBTK, PVT1, PRKAR2A, ZBTB10, HTR1B, NAA11, PCSK6, TBCA, DISC1, B4GALNT1, GRPR, OTOR, FFAR3, CNNM4, ATP5ME, XKR8, IQSEC1,
HMGXB3, CGA, PLGRKT, NRSN2, AFG2B, WASHC4, MKLN1, MIR9-1HG, HAUS5, RUNX3, SH2B1, PDE8A, WNT10B, GRIA4, CD248, FCGR2A, MTMR11, GYPC, ITGA7, LRRC20, PLSCR3, MYL4, PPIL6, RTCB, LINC00667,
MYOZ1, CEACAM21, FKBP6, ECE2, IFIT3, RNF4, TNNI3, USP29, CCKAR, RORC, GDF9, SMPX, CCN5, DLAT, GP9, GRK1, ATP6V1B1, ATP7B, MEOX2, C2, ING4, NR4A1, HMX1, CYC1, RPS5,
GRIK3, KLK14, TAS2R3, CHRNA6, LUZP4, PCDHB11, PLIN4, SLC1A6, TMEM120B, RPRD1A, BAHD1, SSUH2, CC2D2B

Decreased expression (378):
IARS2, DYNLT3, EIF5, DIPK1A, LOC202181, CEP57, DMC1, PAMR1, ENTPD5, TCL1A, PAX5, DZIP1, MTHFSD, BRD1, PSG3, E2F2, VPREB3, GFOD3P, EPS15L1, KCNV2, ZNF23, CHIC2, TIAM1, OR7E14P, RBM34,
NPHS1, WEE1, LRRC37A4P, AKAP4, PLAT, SEPTIN9, MMP12, ST6GALNAC2, NELL1, PAPPA, TMEM156, POU4F1, SPACA9, GDNF, ZNF639, STAG3, CNTN6, SCAF4, BAG5, CD40, PFN1, CDCA4, ZNF155, RAD21L1, SLC2A11,
HMGCS2, CXCR6, SWAP70, POM121L9P, SURF1, CDY1, ZC2HC1C, OSBPL10, FGF2, AMELX, PTPRCAP, SFRP1, CYLC2, SPTLC3, ADAMTS20, MTARC2, CCDC86, MAP3K20, SLC26A4, PHF7, RPS4Y1, BANK1, PHKG2, PIK3CD, TRAPPC12,
ZNF484, TRAF5, BEND5, KCNJ1, EVC, KPNA5, DAZL, TBC1D22B, SCN9A, NEK2, TBX6, MAGEB3, KCNK12, EFCAB6, GTF2F2, AKR7A3, SLC6A16, AMZ2, RCOR3, RIBC2, POLD3, LRAT, PTTG2, ATP2C2, NADSYN1,
SYCP1, PRM1, DCAF4, SLC28A3, SORBS2, CAPZB, ZMYM6, PRSS12, CXCL14, TMEM268, ZNF37BP, MAB21L1, PDE12, CXCR5, SLC12A1, FANCA, DDC, PFKL, ZNF804A, HNRNPC, SMC6, ARHGEF4, PTGDR2, OGFRL1, ADGB,
BCL11A, APBB2, GLRA3, SIX3, ADAM3A, SLC25A31, SOX30, ADSS2, GPR32, GGPS1, MIS18A, ABR, IL33, TBX5, RFTN1, TRIM15, PRR15L, TLK2, DBH, TRMT9B, GPATCH2, SH2D3C, MTCH2, COL4A4, MOXD1,
ZNF232, OLFM4, CDH9, STMN2, TULP4, DHX40, FEZF2, TTTY15, HEXA-AS1, ALDOB, DMRT1, RBMXL2, SLC12A8, ZNF675, CYP4A11, TTLL5, TEX12, CDK5R2, SLC1A1, STIP1, NOL4, MS4A1, TRAPPC2L, NPY2R, EPHB2,
IGFBP7, ZNF117, CLASP1, ITGB1BP1, ZSCAN12, NPTX1, FOXE1, USP9Y, ROR2, MAPK10, PLEKHO1, ARHGAP24, CD79A, NPAS1, OARD1, SPDEF, PDHA1, GAPVD1, COQ4, CWH43, CYSLTR1, NFASC, PCYT1B, CDKL1, LAMB4,
NALF1, IL11, EFEMP1, TOX, ADAM17, CRISP2, PRR16, ZNF81, TUBB4B, SUPV3L1, SLC13A1, HPD, SLIT2, DNAJA2, PHF11, NUP160, PIP5K1B, AP1S2, TAT, GOLGA2P5, CLDN8, NCF1C, TRPA1, DAD1, AUTS2,
RPGR, HS3ST3A1, POLDIP2, NACA2, TPH1, OTUD7B, ZNF749, SASH3, TOMM20, RNPEP, SKIL, EDIL3, ACVR2A, PEX16, CHGA, SLC47A1, CORO1A, G6PD, UBIAD1, PPP6C, SNX29P2, LPAL2, SIM1, KRTAP9-9, ENPP2,
CST8, KLHL1, TCP11, IFNA6, CKS2, IFNA8, TNFRSF14, CDC42EP3, DYRK3, EIF4G3, CD19, SLCO4A1, CNPPD1, LHX2, CFAP298, PBOV1, AZGP1P1, SPIB, FCN2, ZNF107, PALLD, CDCP1, HTR7P1, HMGA1, TBXA2R,
YWHAZ, NR1H3, LEPROT, CTSC, NCKAP1L, SEMA3E, CCL24, ACKR4, CD79B, RAD51B, CYB5R2, DUOX1, GHRH, ADH1C, UBXN1, CSNK2B, CNIH3, STEAP4, FBN2, EIF2S3, COBLL1, CEPT1, MRPS18C, FGF7, RNF19A,
ZNF80, PPP3CC, VDAC2, TGM4, TSR2, ZDHHC13, HPCAL1, CNGB1, MTAP, CDHR2, DMP1, PLPPR4, NSUN6, FCMR, DSPP, OPRM1, HOXA2, ISL1, DDT, ELAVL4, DNAJC22, HAMP, BBS7, TSPAN2, LPA,
ATF6B, EPPIN, ASPA, LRRTM4, GUCA1A, GTF2A1, PLA2R1, HSPA2, LDHAL6B, TEX2, ZNF493, HNF4G, IFNA2, CENPF, MEP1B, RAB30, PPARGC1A, RIPOR2, MBL1P, MME, ELP5, HNRNPF, GOLGA1, UBE2V1, BIRC7,
UNC13A, DDX39A, GBA3, CUL9, DIS3, NAA40, PHF21A, OCRL, BCL2L11, ZDHHC6, HTR7, HRH4, CCDC144A, RCAN3, SLC5A1, ZFY, NCF4, SBSPON, IQCH, PHAF1, FCF1, RGP1, KCNV1, RMND1, ANKRD7,
MREG, TBC1D8B, KCNH6

Gene list: clopidol
